Organism: Homo sapiens
Source: Harmonizome dataset LINCS L1000 CMAP Signatures of Differentially Expressed Genes for Small Molecules
Set type: small molecule perturbation
Association: gene-small molecule associations by differential expression of gene following small molecule perturbation
Measurement: gene expression by L1000 assay

Increased expression (91):
- TUBA1A (tubulin alpha 1a)
- RGCC (regulator of cell cycle)
- EPHX1 (epoxide hydrolase 1)
- HMOX1 (heme oxygenase 1)
- SEPTIN6 (septin 6)
- SELENBP1 (selenium binding protein 1)
- NTS (neurotensin)
- TUBB2B (tubulin beta 2B class IIb)
- KCNMA1 (potassium calcium-activated channel subfamily M alpha 1)
- GLUL (glutamate-ammonia ligase)
- GAL (galanin and GMAP prepropeptide)
- DHDDS (dehydrodolichyl diphosphate synthase subunit)
- AQP1 (aquaporin 1 (Colton blood group))
- UCP2 (uncoupling protein 2)
- TYROBP (transmembrane immune signaling adaptor TYROBP)
- CRABP2 (cellular retinoic acid binding protein 2)
- TCF7 (transcription factor 7)
- PRKACB (protein kinase cAMP-activated catalytic subunit beta)
- MMD (monocyte to macrophage differentiation associated)
- PLIN2 (perilipin 2)
- CA12 (carbonic anhydrase 12)
- ALOX5 (arachidonate 5-lipoxygenase)
- KDELR3 (KDEL endoplasmic reticulum protein retention receptor 3)
- CORO1A (coronin 1A)
- 1060P11.3
- DNAJB1 (DnaJ heat shock protein family (Hsp40) member B1)
- CEACAM6 (CEA cell adhesion molecule 6)
- HBB (hemoglobin subunit beta)
- KIAA0930 (KIAA0930)
- P4HA2 (prolyl 4-hydroxylase subunit alpha 2)
- MX1 (MX dynamin like GTPase 1)
- S100A8 (S100 calcium binding protein A8)
- MGST3 (microsomal glutathione S-transferase 3)
- SERPINB9 (serpin family B member 9)
- SLC16A3 (solute carrier family 16 member 3)
- ADAM9 (ADAM metallopeptidase domain 9)
- GABARAPL1 (GABA type A receptor associated protein like 1)
- F11R (F11 receptor)
- IMPA2 (inositol monophosphatase 2)
- CALR (calreticulin)
- NCF2 (neutrophil cytosolic factor 2)
- CXCL8 (C-X-C motif chemokine ligand 8)
- SNCA (synuclein alpha)
- RTN3 (reticulon 3)
- ARMCX3 (armadillo repeat containing X-linked 3)
- C6orf62 (chromosome 6 open reading frame 62)
- GLRX (glutaredoxin)
- IFI6 (interferon alpha inducible protein 6)
- GSR (glutathione-disulfide reductase)
- SRGN (serglycin)
- NSFL1C (NSFL1 cofactor)
- ADGRG2 (adhesion G protein-coupled receptor G2)
- SPP1 (secreted phosphoprotein 1)
- GEM (GTP binding protein overexpressed in skeletal muscle)
- SLC30A1 (solute carrier family 30 member 1)
- ASMTL (acetylserotonin O-methyltransferase like)
- FADS1 (fatty acid desaturase 1)
- G6PD (glucose-6-phosphate dehydrogenase)
- ITM2A (integral membrane protein 2A)
- CEACAM5 (CEA cell adhesion molecule 5)
- C14orf132 (chromosome 14 open reading frame 132)
- LBH (LBH regulator of Wnt signaling pathway)
- FDFT1 (farnesyl-diphosphate farnesyltransferase 1)
- NPTX2 (neuronal pentraxin 2)
- CPT1A (carnitine palmitoyltransferase 1A)
- RPS4Y1 (ribosomal protein S4 Y-linked 1)
- ITM2C (integral membrane protein 2C)
- GJA1 (gap junction protein alpha 1)
- CDKN1A (cyclin dependent kinase inhibitor 1A)
- FTH1 (ferritin heavy chain 1)
- MTA1 (metastasis associated 1)
- PBXIP1 (PBX homeobox interacting protein 1)
- FKBP1A (FKBP prolyl isomerase 1A)
- TCEAL9 (transcription elongation factor A like 9)
- CXADR (CXADR cell adhesion molecule)
- AAMDC (adipogenesis associated Mth938 domain containing)
- PID1 (phosphotyrosine interaction domain containing 1)
- SLC12A7 (solute carrier family 12 member 7)
- BLVRB (biliverdin reductase B)
- MAP1B (microtubule associated protein 1B)
- CHI3L1 (chitinase 3 like 1)
- EIF5A (eukaryotic translation initiation factor 5A)
- CYFIP2 (cytoplasmic FMR1 interacting protein 2)
- SAT1 (spermidine/spermine N1-acetyltransferase 1)
- ATF3 (activating transcription factor 3)
- MSRB1 (methionine sulfoxide reductase B1)
- MLLT11 (MLLT11 transcription factor 7 cofactor)
- TUBA4A (tubulin alpha 4a)
- RETREG1 (reticulophagy regulator 1)
- HSPA1A (heat shock protein family A (Hsp70) member 1A)
- HSPA6 (heat shock protein family A (Hsp70) member 6)

Decreased expression (51):
- AKAP8 (A-kinase anchoring protein 8)
- ALDH1A3 (aldehyde dehydrogenase 1 family member A3)
- AMOTL2 (angiomotin like 2)
- ATF1 (activating transcription factor 1)
- ATF5 (activating transcription factor 5)
- CBFB (core-binding factor subunit beta)
- CBLB (Cbl proto-oncogene B)
- CCND1 (cyclin D1)
- COL4A2 (collagen type IV alpha 2 chain)
- DDX10 (DEAD-box helicase 10)
- DIO1 (iodothyronine deiodinase 1)
- ENC1 (ectodermal-neural cortex 1)
- EXOSC4 (exosome component 4)
- FABP7 (fatty acid binding protein 7)
- FAM3C (FAM3 metabolism regulating signaling molecule C)
- FXYD3 (FXYD domain containing ion transport regulator 3)
- GRWD1 (glutamate rich WD repeat containing 1)
- HMGA2 (high mobility group AT-hook 2)
- IARS2 (isoleucyl-tRNA synthetase 2, mitochondrial)
- ID4 (inhibitor of DNA binding 4)
- IGFBP3 (insulin like growth factor binding protein 3)
- IRS2 (insulin receptor substrate 2)
- JADE2 (jade family PHD finger 2)
- KANK1 (KN motif and ankyrin repeat domains 1)
- KLK10 (kallikrein related peptidase 10)
- KPNB1 (karyopherin subunit beta 1)
- KRT14 (keratin 14)
- KRT5 (keratin 5)
- LAMC1 (laminin subunit gamma 1)
- LAMP5 (lysosome associated membrane protein 5)
- MET (MET proto-oncogene, receptor tyrosine kinase)
- MOK (MOK protein kinase)
- MSH6 (mutS homolog 6)
- MYC (MYC proto-oncogene, bHLH transcription factor)
- NIP7 (nucleolar pre-rRNA processing protein NIP7)
- NR2F2 (nuclear receptor subfamily 2 group F member 2)
- OBSL1 (obscurin like cytoskeletal adaptor 1)
- PBX3 (PBX homeobox 3)
- PDLIM5 (PDZ and LIM domain 5)
- PTPN12 (protein tyrosine phosphatase non-receptor type 12)
- RCN1 (reticulocalbin 1)
- RGS1 (regulator of G protein signaling 1)
- RHOBTB3 (Rho related BTB domain containing 3)
- RPP25 (ribonuclease P/MRP subunit p25)
- SFRP1 (secreted frizzled related protein 1)
- SPTBN1 (spectrin beta, non-erythrocytic 1)
- TACSTD2 (tumor associated calcium signal transducer 2)
- TLCD3A (TLC domain containing 3A)
- TSEN2 (tRNA splicing endonuclease subunit 2)
- XIST (X inactive specific transcript)
- ZMYND11 (zinc finger MYND-type containing 11)

Set: BRD-K00627859_-666_A375_6.0_h_10.0_um
